Organism: Homo sapiens
Source: BioGRID ORCS
Library: Human CRISPR Library v.1.1 (CRISPRn, knockout, Cas9)
Format: Pool, negative selection
Genes scored: 17995
Analysis: BAGEL
Hit criterion: Score.1 (Bayes Factor) > 0.0
Study: Behan FM (2019), PMID 30971826

Hits (1557):
NSA2, POLR1F, NHLRC2, INTS11, RPL6, ELP5, RPL30, RPS15A, PPP2CA, RPL26, MCM5, MED11, ACTR2, RPL19, LSM2, RPL11, ALDOA, FARSB, PUF60, TSR1, MCM2, CCT3, ESPL1, SF3B5, H2BC3,
CLP1, RBM17, POLR2D, SF3A3, PPIL2, MCM6, GINS2, RPL3, KIF23, SNRPF, SART3, RPL21, RCC1, RPL5, FAU, UBA52, PSMB2, GINS1, EFTUD2, GAPDH, CDC27, BIRC5, BCL2L2-PABPN1, AURKB, ATP6V0D1,
ATP6V0C, ATP2A2, ARIH1, ANAPC10, ACTR10, ABCE1, YRDC, YARS1, XRCC6, UBL5, UBE2I, TUBB, TRAPPC3, TIMM9, SRSF3, SRSF2, SRP54, SNRPG, SNRPE, SNRPD3, SNRPA1, SMU1, SF3B3, SF3B6, SARS1,
RRM1, RPS8, RPS7, RPS23, RPS20, RPS19, RPS15, RPS14, RPL37A, RPL34, RPL31, RPL23, RPL18A, RPL15, RPL13, RPL10A, RPA1, RGPD6, RAN, PSMA7, PSMA6, PSMA3, PSMA2, PSMA1, PRPF38A,
PPP1R7, POLR3B, POLR2L, POLR2A, POLD1, PLK1, PAFAH1B1, ORC6, NUBP1, NRAS, SNU13, NCBP2, NAA38, MED31, MCL1, MARS1, MAD2L1, LYRM4, LSM3, KIF11, ISCU, IARS1, HMGCS1, H2BC15, H2BC7,
FAM86B1, ERH, ELAC2, DHDDS, DARS1, DAD1, CSE1L, CDK1, GTPBP4, PRPF19, TOMM22, SBDS, PSMC6, RUVBL2, CDC7, SEC61A1, WEE1, VPS25, SF1, MZT1, SOD1, RPS3, RPS12, TOP2A, PMF1,
PHB2, YJU2, POLR3A, MED6, HNRNPK, TBCA, WDR33, NCBP1, GGPS1, PRPF4, RPL7, RPL17, CDK9, HNRNPL, SUPT5H, NUTF2, ALG2, RPS21, CCT6A, UBTF, CHORDC1, GMPPB, ACTL6A, EIF4A3, TIMM10,
CDC16, PHB1, EEF2, SRP19, TCP1, PCNA, TXNL4B, RPS11, RIOK1, TRMT112, SRSF7, EIF4E, TICRR, POLR2B, SOX10, RBM14, CPSF3, SAMM50, DKC1, UXT, NELFCD, PSMC5, PSMB6, RPS16, GUK1,
GSPT1, ZPR1, SHOC2, DNM2, PRMT1, CDC42, ZBTB35, NOP58, DTYMK, TOP3A, COPS5, VPS28, ESCO2, DDX54, ATP6V1A, TSLIG1, RSL24D1, RPL23A, GTF2B, CDS2, QARS1, CPSF2, RFC5, NUP160, CCNA2,
ARL2, VCP, RPL12, THOC2, ATP6V1E1, RBBP4, WDR75, XAB2, NUP85, DHX37, USP5, KIN, EIF3D, CCT8, LSM7, PSMG4, TUBG1, TUBGCP4, ATP6V1B2, PSMA5, SNRPD2, GTF2A2, RPA3, SRSF1, UPF2,
DDX49, DDX47, GTF2E1, KPNB1, SSU72, CRNKL1, RACK1, EXOSC8, SMC1A, FERMT2, PRPF8, NSF, CSNK1A1, DDOST, PSMD11, TRIAP1, ABCB7, NIP7, SRP68, NCAPH2, RPA2, DONSON, DDX56, RPAP1, MFAP1,
RPL38, TARS1, SACM1L, NUP155, EIF2B2, NAPA, GPN2, HAUS3, SPOUT1, PSMA4, EIF2S3, CIAO2B, PSMB5, NAA50, ECD, KARS1, PPAN, KAT8, RAC1, POLA2, U2AF1, RPL27A, EIF3I, MED20, CIAO3,
HSP90B1, COPB2, KANSL2, NCAPD2, EIF3A, CENPM, PCID2, PSMB3, PGGT1B, PYROXD1, NDOR1, SDAD1, ARPC4, POLR2C, DTL, PSMD12, SUPT6H, PDPK1, SNAP23, CHAF1B, COPS2, TONSL, COPB1, LAS1L, ARFRP1,
AAMP, CHMP2A, TP53RK, SNRPD1, PSMB4, RACGAP1, EXOSC9, GPN1, PRC1, RPS28, ATR, FBXW11, TRAPPC1, LONP1, PPIA, PES1, RAD1, DYNC1I2, AARS1, NEDD1, RPF2, XRCC5, POLR2E, SPC25, MAK16,
SEC61G, ALG1, INTS8, FBXO5, ITGAV, SLC35B1, POLR2G, WDHD1, NIFK, CENPN, INTS4, ATP6V1C1, BRIX1, NUP93, ELP6, INTS9, SAE1, CTDP1, PRELID3B, MARCHF5, ERCC3, ILF3, INO80, CARS1, ELP3,
OSGEP, MVK, SUPT16H, EMC7, DHPS, THOC1, GTF3C4, UTP4, VARS1, SMC4, CCNH, RPS6, RSL1D1, SKP1, PRELID1, GPKOW, RPL7L1, DBR1, USP39, POLR2F, FNTB, NUF2, EFL1, WDR70, CHEK1,
DDX21, SNW1, PPA1, BUD23, RPL32, SYMPK, HCFC1, EXOSC6, PFDN2, SMG6, IGBP1, LUC7L3, PWP2, DUT, LSM4, SPC24, MTREX, ANKLE2, PSMC3, RPL14, RPSA, UBE2L3, CTCF, AP2M1, RRN3,
COPA, MDN1, RPL13A, NUDT21, AQR, EXOSC2, KIF18A, NEDD8, HAUS1, CCNK, TSR2, EIF3G, CDC45, LARS1, THOC7, DNAJA3, DNMT1, RBMX, CINP, SNAPC2, EEF1A1, RPL36, CDC20, DDX18, ARPC3,
SPNS1, URI1, PAM16, HSCB, RRM2, CDC123, NOL8, PSMD6, SSRP1, SMC3, GABPA, METTL16, HSPA8, PSMB7, RPLP0, POLR3F, SMC6, NOP16, SAP30BP, TRNT1, TRMT5, PSMD7, EIF5, FIP1L1, PGM3,
ZNHIT2, GNL3, EIF3F, TOPBP1, SNRNP25, TMA7, TBL3, LSM5, ARF4, SDE2, CDC23, CWC22, SLU7, DMAP1, EIF2B4, DPH3, SF3B4, TXN, SEC62, CIAPIN1, UFD1, SNAPC1, KRTAP9-2, DHX15, WDR82,
TAF1B, NKAP, UPF1, RABGGTB, MED30, CTU1, RPLP1, GTF3C1, H2BC9, UTP11, ILF2, SCFD1, SEH1L, POLR1C, RPS13, CDT1, XRN2, PPP1R8, SGO1, ALG1L1P, ARCN1, ANAPC4, ICE1, CDC5L, RBBP6,
RPL8, ATXN10, SCD, H2AC16, TUBGCP6, SRCAP, TFRC, CLSPN, TXNL4A, WDR18, RRS1, MTOR, LTV1, DCTN2, CFAP298, URB2, CLNS1A, VMA22, WARS1, TOMM20, DDX59, GTF3C5, TANGO6, EXOSC7, TRAPPC8,
BOP1, POTEI, WDR12, TBCB, TPR, UBA1, MED17, DHX16, NUP133, RBMX2, USP37, ZCCHC9, FARSA, SF3A1, TOP1, DDX10, CRCP, RFC4, SMNDC1, NCAPG2, KCTD10, ELP1, EIF3B, IMP3, CTDNEP1,
NARS1, RPS18, COPZ1, RBX1, DDX6, URM1, HEATR1, SYS1, TTC27, NOL10, POLR2K, CSNK2B, GBF1, RTCB, NAA15, FNTA, ATP6AP1, PHAX, RPL18, RPS27A, RAE1, MTBP, MCM3AP, FXN, UBE2H,
CDC6, INCENP, IMP4, SNRNP200, RNF113A, ATP6V1D, VIRMA, SEC13, TUBGCP2, GARS1, BRF2, ZNHIT6, ANAPC1, TARDBP, NCAPH, NRF1, SAP18, NOP2, EXOC3, SRBD1, BYSL, POMP, EIF2S1, CENPW, HINFP,
ABT1, RRP1, RFC2, EIF6, RPL27, EXOSC4, GINS4, PFDN1, ARPC2, CDK11A, EXOSC3, PDCD7, MVD, RPP30, FCF1, RUVBL1, COPS8, ARL1, ELP4, RFC3, NR2C2AP, TUBGCP3, PSMD3, TBCD, CHCHD4,
RAD51, SNRNP27, HAUS7, EIF2B3, NAT10, ATP6V1G1, NVL, BORA, MMGT1, UROD, U2AF2, MAGOH, H2BC4, ELP2, GMNN, PHF5A, DDB1, RBBP5, PDRG1, POP1, ANAPC2, EPRS1, PTK2, CHD4, PMF1-BGLAP,
SRP9, FBXO42, CCT7, POLE2, RHEB, MEPCE, KCMF1, PSMD14, TOMM40, POLR1B, CKAP5, NAPG, SF3B2, GRPEL1, SUMO2, CENPI, SKA3, NUP50, NCAPG, PRPF38B, FDX2, NMD3, BUB3, NELFB, PSMD13,
RMP64, MYBBP1A, CDC37, UTP20, SNF8, CTNNBL1, ALG14, PKM, MED27, GEMIN5, BCAS2, DHX8, CHMP6, CCDC59, CMPK1, PPP1R11, TIMELESS, USPL1, MPHOSPH10, WDR43, POLD2, HAUS5, U2SURP, HAUS2, VPS35,
CENPA, MOCS3, RPS24, RPL35, DDX52, SEC63, TNPO3, AP2S1, SF3A2, SIN3A, ISG20L2, DNAJC11, PGD, PSMC1, PPP2R1A, CDK7, EIF3J, PAK1IP1, RINT1, NOP10, HJURP, NHP2, NOL9, CCT2, SKA1,
SMG1, BRF1, RNPS1, ZNG1C, PLK4, NUP214, MED28, CDC73, PABPN1, NUDC, RAD17, CSTF3, POLE, TTI1, SNUPN, BET1, NUP43, MASTL, YBX1, RNMT, UBA2, POLR3K, PREB, H3-4, GPS1,
WDR3, NRDE2, SPCS2, THOC5, BUB1, AHCTF1, TRAPPC5, NOL12, RPS5, MPHOSPH6, SFPQ, DYNC1H1, ASCC3, SNAPC3, PNN, NAA20, CCT5, HMGCR, VPS29, PSMD1, CHAF1A, POLR2H, RRP15, RPAP2, ALG11,
NUP35, PISD, RPN1, RPP14, YKT6, MCM4, THAP1, GTF2F1, RBBP8, ELOB, THOC3, GPN3, IFITM3, EEF1B2, NUBP2, RPL10, EIF3C, LSM6, DENR, ACTR3, PNO1, MCM3, DDX20, SUDS3, PFDN5,
EIF4A1, NUCLEOLIN, NPLOC4, ZBTB17, CPSF6, WDR7, SPCS3, PPIL4, RBM8A, HAUS6, EIF3CL, IQCB1, ATP6V1F, NPAT, WDR77, NOC2L, HSPE1, MED29, RPS2, ATRIP, TTC1, MRGBP, DSN1, NOL6, UTP25,
NSL1, RNGTT, CENPC, ATP6V1H, GEMIN4, SDHC, H2AC14, HNRNPC, SKIC8, DYNLRB1, LSM10, PSMG3, TRMT6, JTB, PFDN6, EIF2B5, RARS1, GTF3C2, POLR3H, RIOK2, INTS7, TERF1, RPRD1B, BANF1, BMS1,
SSB, INTS3, EMC3, EXOC5, NPIPA5, RPP21, ZMAT2, F8A3, RFT1, RPE, LCE2C, CDIPT, RPAP3, PHGR1, LAGE3, RCL1, TTK, UBB, RPP38, PRKRIP1, INTS2, RNF4, RPL35A, MCM10, HARS1,
SRF, TPX2, POP4, SMG7, SF3B1, SNRNP70, EAPP, MIS18BP1, LCE1A, AFG3L2, DDX27, RPL22, FTSJ3, GINS3, TMEM258, EXOSC5, H2AC17, DNAJC17, ARHGAP11A, RANGAP1, ARGLU1, CUL3, COPS3, UBE2M, EMC2,
USP10, RPL37, NCAPD3, PLA2G10, TUBA1C, BUD13, SENP6, GNL3L, ALYREF, SPRTN, BUD31, ALG13, YAE1, TOMM70, CIAO1, PGK1, CHMP4B, NDC80, LIN52, CRKL, CACTIN, RNASEK, HAUS8, POLA1, ACTR1A,
PRPF40A, TPRKB, NSMCE2, SPDL1, FSAF1, TRAPPC2, SRP72, RAMAC, LCE1E, NOP14, EIF2S2, POLR2I, SUGT1, TEX10, RPS10, OLA1, ELOC, MED10, NOL7, AFG2A, WDR48, MRPL34, PELP1, MAX, SRSF11,
RAB14, WDR1, AKIRIN2, PPP2R2A, CPSF1, FKBP1A, VTI1B, ISY1, LCE2A, HSPA5, ING3, NUS1, POM121C, KRTAP4-11, MED21, YPEL5, PLRG1, PRPF6, CDCA8, MMS22L, PCBP1, VEZF1, INTS1, DCTN5, ADAT3,
PRPF18, EIF1AX, NSMCE3, TAF2, NOPCHAP1, CENPT, MED7, PGAM4, RPS4X, PRAMEF6, COPE, RHOA, TRAPPC11, RTRAF, UTP14A, ZMAT5, DCTN3, TPI1, ZNF335, PRCC, CLTC, RRP9, NUP153, SRRT, BNIP3,
SAFB, GEMIN6, PSMD2, TAF1A, PAF1, POLR3C, DHFR2, SNRNP35, GLRX3, GFER, PFN1, CENPE, CCDC86, CHERP, GTF2H4, SPANXN2, DDX1, TTI2, DHX38, RPL36A, SSX2, PCF11, KRTAP9-4, MIX23, H2BC11,
COPS4, WDR5, SMC5, NUP205, RPL4, TSEN54, ELL, EIF5B, TIMM44, SRPRB, ACTR8, SMC2, EIF3E, POLR1D, KNL1, STX18, VPS37A, ORC1, CCNT1, LETM1, TAF12, GFPT1, LSG1, IMMT, TIMM13,
NUP62, RANBP2, FAM32A, ESS2, SEC61B, MFN2, DNTTIP2, NLE1, NELFA, CAPZB, HNRNPH1, COIL, DPAGT1, NOL11, SS18L2, SRPRA, EXOC1, CTU2, VBP1, GNA13, EED, ZC3H8, TAF8, POP5, SLBP,
729574, KRTAP5-6, SLC25A3, LUC7L2, TUBGCP5, SLC9B1, NELFE, ERCC2, ACLY, INTS5, SUCLA2, 9142, GNL2, SUGP1, SNTA1, URB1, HTATSF1, BCCIP, TFIP11, GTF2F2, DDX11, FAM133B, GID8, PI4KA, KANSL3,
KRR1, RBM19, BANP, ACTR6, BUB1B, ATP5MG, OGDH, FCGR1BP, AKR1B15, HNRNPM, RBM39, ADSS2, BNIP1, POLR3E, MSTO1, MATR3, EIF3M, DDX24, FAM91A1, MNAT1, IDI1, RPL22L1, RBM25, VRK1, TELO2,
SBNO1, NUP98, GTF3A, ANAPC5, MAPK1, MAP2K4, ZC3H13, BPTF, GOLT1B, MAD2L2, PPP1R2, DNAJC8, RPF1, UGT1A5, DEFB129, LLPH, NUP58, PDCL3, TIMM29, TRRAP, TGS1, GMPS, BARD1, TUBA1B, PRIM1,
MAEA, WTAP, ADSL, INTS10, PAPOLA, SYF2, SNAPC4, SNRNP40, COX19, GTF2A1, POLR1A, SFSWAP, TUBG2, UBE3D, DNLZ, CRCT1, TCEAL9, ERVV-2, GOT2, CEBPZ, MCTS1, OSTC, DIS3, ZNF486, TIMM22,
FLII, ARPP19, MAP1LC3B, KPNA4, HEPN1, CDCA5, UBA3, KRTAP12-4, RAF1, POLD3, RFC1, GRWD1, EIF5A, UBE2J2, NDC1, NFYC, BCL2L1, DDX46, PAXBP1, DUXA, EGR2, NMT1, TAF10, CFAP20, RNF20,
SCG5, PCBP2, UVRAG, AATF, LIN9, RBM22, ALG5, NDUFC2-KCTD14, PTPN23, GLE1, GGTLC1, PPP3CB, USP46, METTL14, ESF1, ORC3, INO80B, CD3D, UBE2V1, ATP1A1, RUMY4, BCLAF1, KRTAP5-11, NCK1, IFNA4,
HYPK, GOSR2, DDX42, SSX4, UFC1, VDAC1, SMARCA5, SHQ1, ZNG1A, PTBP1, POP7, NRDC, GNB1L, RPTOR, UBE2NL, EXOC8, FAR2, SRRM1, NSMCE1, AFG2B, GPHRA, MIS12, ICE2, MED9, NSMCE4A,
DOHH, CWF19L2, ZBTB7A, VPS36, DDX41, COX17, COMMD8, NOP56, PIK3C3, UBIAD1, ECT2, IARS2, PSMB1, TAF1C, RPLP2, TSLIG3B, BRD8, LCE2D, RIC8A, UROS, SRFBP1, PAICS, CENPQ, ANAPC11, SETDB2,
NUMA1, MED14, YEATS4, NOM1, MCM7, STRAP, TAMM41, GTF2E2, RTF1, SASS6, ADAT2, HIRA, SEM1, RRP7A, RGS13, CRIPT, MESD, LPGAT1, RPP40, GABPB1, PFDN4, WDR36, DCTN1, CCT4, ENY2,
CNOT7, NUP54, NOTCH2NLA, TCERG1, IK, IL2RA, PSMD4, ZNF830, GTF2H2C, RANBP1, SETD1A, KISS1, BOLA3, UBE2D3, VPS13D, NFS1, WDR25, KIAA1143, GTF3C3, SOD2, SEPTIN3, SNRPB, MAT2A, MPI, EXOC2,
PSMC4, NOP53, MRE11, CTR9, RPL7A, INTS12, AASDHPPT, SVBP, RPS9, NOB1, H3C14, UCHL5, TEX19, SUPT4H1, H2AJ, MCRS1, STXBP3, SON, BLM, CENPL, MORN2, SNIP1, PDCL, CACNG3, MRPL36,
SNRPB2, SLC39A7, SRSF5, GGTLC2, VMA12, FAAP20, EXOC4, MBD3L3, UPF3B, CCL7, ATG9A, SKAP2, SLC39A10, RRP36, TBC1D3F, RABGGTA, HUS1, NHLRC3, H2AC15, VDAC2, C2orf76, ORC5, CACNG2, CRLS1, KANSL1,
COMMD3, STT3A, CHCHD3, CAP1, CDC26, ZNF431, VPS72, ICMT, EPC2, VPS50, TLK2, UQCR11, MITD1, SKA2, PLGLB2, TSG101, C12orf75, VMP1, PRPF3, APC, POU2F1, CCDC174, RAD51C, PMVK, RAB1A,
MSL1, NCKAP5L, LCE1C, CCDC6, VCL, PIK3CA, STIL, DHX9, DNM1L, HYOU1, SMARCB1, HNRNPA2B1, CCNB1, UBA6, HDAC3, KRTAP19-6, SYNCRIP, DAP3, CD200, RNF8, FERRY3, SCAF1, USP7, NOC3L, PRKACA,
KAT5, RPL28, OPRPN, ANGPTL5, FAM133A, YY1, VMA21, NGDN, TBCC, CLASRP, TMA16, TCEAL7, TCOF1, PMPCB, GAR1, DBF4, HIBCH, H2AC12, SLC25A40, NDUFAF2, RCOR1, EIF1, PRPF39, HMGA1, CD9,
RPRD1A, RNF24, BRD4, RSPH9, CCDC12, DDX23, GEMIN7, WASF2, ISCA2, RAD21, GPHRB, PRDX3, MYC, SPANXN4, SLC4A7, SHLD1, CDC40, ATL2, GRAMD2B, CPXCR1, PSMG2, MEAF6, CHCHD7, MRPL45, EBNA1BP2,
MCMDC2, SMARCE1, ZBTB41, WAC, NAE1, TNPO1, MPPE1, KRTAP4-2, PIGW, ANKMY2, UFM1, EIF1AY, TEAD1, SRSF6, CMC1, UBC, LAMTOR3, PRPF31, GEMIN8, TBCE, OIP5, IFNA2, SEC14L1, PKMYT1, NASP,
CDAN1, UBAP1, ABHD13, EEF2KMT, RTF2, CENPO, SLC25A33, ERP44, NUCKS1, LMOD1, THAP5, APIP, SNX6, RNPC3, CDK2, LCE1F, CENPP, SLC25A5, KRTAP5-5, TINF2, H3C13, KLF16, EXOC7, ARMC7, TTC19,
CPAP, RPN2, YTHDC1, IL23A, RALBP1, DEFB103A, VEZT

Screen: Cell-essential genes in SK-MEL-2
Genes with a Scaled Bayesian Factor (BF) greater than 0 were identified as fitness genes (hits) for this cell line in this CRISPR screen. The modified BAGEL analysis computed gene-level BFs by the sgRNAs by averaging them instead of summing them. A 5% FDR threshold was used.
Cells: SK-MEL-2 (Melanoma Cell Line)
Setup: Timecourse, 14 Days
Phenotype: cell proliferation
